BRD-K13390322_AT-7519_HME1_3_h_1.11_um
Homo sapiens, Harmonizome dataset LINCS L1000 CMAP Signatures of Differentially Expressed Genes for Small Molecules

Set type: small molecule perturbation
Association: gene-small molecule associations by differential expression of gene following small molecule perturbation
Measurement: gene expression by L1000 assay

Increased expression (90):
- 1060P11.3
- ACSL5 (acyl-CoA synthetase long chain family member 5)
- ADA2 (adenosine deaminase 2)
- ADGRF5 (adhesion G protein-coupled receptor F5)
- ADH1B (alcohol dehydrogenase 1B (class I), beta polypeptide)
- ADI1 (acireductone dioxygenase 1)
- AEBP1 (AE binding protein 1)
- ALCAM (activated leukocyte cell adhesion molecule)
- ALDH3A2 (aldehyde dehydrogenase 3 family member A2)
- ALDH7A1 (aldehyde dehydrogenase 7 family member A1)
- AMT (aminomethyltransferase)
- ANXA4 (annexin A4)
- ATP6AP1 (ATPase H+ transporting accessory protein 1)
- ATP6AP2 (ATPase H+ transporting accessory protein 2)
- BACE2 (beta-secretase 2)
- BCAP31 (B cell receptor associated protein 31)
- BCAT1 (branched chain amino acid transaminase 1)
- BMP4 (bone morphogenetic protein 4)
- CD36 (CD36 molecule (CD36 blood group))
- CEACAM6 (CEA cell adhesion molecule 6)
- CETN2 (centrin 2)
- CETN3 (centrin 3)
- CFB (complement factor B)
- CFH (complement factor H)
- CHN2 (chimerin 2)
- COL1A2 (collagen type I alpha 2 chain)
- COL3A1 (collagen type III alpha 1 chain)
- COL6A3 (collagen type VI alpha 3 chain)
- COMP (cartilage oligomeric matrix protein)
- CTSH (cathepsin H)
- CXADR (CXADR cell adhesion molecule)
- CYB5B (cytochrome b5 type B)
- DCN (decorin)
- DYNLT3 (dynein light chain Tctex-type 3)
- EFHD1 (EF-hand domain family member D1)
- EXPH5 (exophilin 5)
- FLT1 (fms related receptor tyrosine kinase 1)
- GJA1 (gap junction protein alpha 1)
- GNAI1 (G protein subunit alpha i1)
- GPM6A (glycoprotein M6A)
- HSD17B4 (hydroxysteroid 17-beta dehydrogenase 4)
- ID3 (inhibitor of DNA binding 3)
- IFITM1 (interferon induced transmembrane protein 1)
- IFITM2 (interferon induced transmembrane protein 2)
- IFITM3 (interferon induced transmembrane protein 3)
- ISYNA1 (inositol-3-phosphate synthase 1)
- KRT18 (keratin 18)
- LAMB2 (laminin subunit beta 2)
- LOXL1 (lysyl oxidase like 1)
- MAN1A1 (mannosidase alpha class 1A member 1)
- MMP7 (matrix metallopeptidase 7)
- NMU (neuromedin U)
- NNT (nicotinamide nucleotide transhydrogenase)
- NPR3 (natriuretic peptide receptor 3)
- NR2F1 (nuclear receptor subfamily 2 group F member 1)
- NRP1 (neuropilin 1)
- NUPR1 (nuclear protein 1, transcriptional regulator)
- OAT (ornithine aminotransferase)
- PAPSS1 (3'-phosphoadenosine 5'-phosphosulfate synthase 1)
- PCOLCE (procollagen C-endopeptidase enhancer)
- PECAM1 (platelet and endothelial cell adhesion molecule 1)
- PLBD1 (phospholipase B domain containing 1)
- PLXND1 (plexin D1)
- PODXL (podocalyxin like)
- PRPS2 (phosphoribosyl pyrophosphate synthetase 2)
- QPCT (glutaminyl-peptide cyclotransferase)
- QPRT (quinolinate phosphoribosyltransferase)
- RAD51C (RAD51 paralog C)
- RARRES2 (retinoic acid receptor responder 2)
- RBP1 (retinol binding protein 1)
- RGCC (regulator of cell cycle)
- SCD (stearoyl-CoA desaturase)
- SCNN1A (sodium channel epithelial 1 subunit alpha)
- SEMA3F (semaphorin 3F)
- SERPINE2 (serpin family E member 2)
- SERPING1 (serpin family G member 1)
- SLCO1B3 (solute carrier organic anion transporter family member 1B3)
- SMYD3 (SET and MYND domain containing 3)
- SORT1 (sortilin 1)
- SPARC (secreted protein acidic and cysteine rich)
- SST (somatostatin)
- STN1 (STN1 subunit of CST complex)
- SULT1A1 (sulfotransferase family 1A member 1)
- SYNE2 (spectrin repeat containing nuclear envelope protein 2)
- THBS2 (thrombospondin 2)
- TMEM123 (transmembrane protein 123)
- TMEM230 (transmembrane protein 230)
- TMEM47 (transmembrane protein 47)
- TPM2 (tropomyosin 2)
- VWF (von Willebrand factor)

Decreased expression (164):
ABL1, ACKR3, ADM, ADO, ADRB2, AHNAK, ANGPTL4, ARAP2, ARID5B, ATP6V1B2, AURKA, B4GALT5, BCL3, BIRC3, BMP2, BTG1, CCL5, CCNF, CDC25A, CDCA4, CDK17, CDK5R1, CDKN1B, CEBPB, CEBPD,
CHIC2, CHST2, CKS2, CNOT4, CSNK1D, CX3CR1, CYTH1, DDIT4, DNAJB1, DNMBP, DUSP1, DUSP4, DUSP5, DUSP6, DYRK3, EHD1, EIF5, ETS2, FEM1B, FEM1C, FEZ1, FHL2, FOSL1, FOXO1, FOXO3,
FRMD4B, FZD7, GABPB1, GGNBP2, GZMB, HAS2, HBEGF, HERPUD1, HES1, HILPDA, HIVEP2, HMGA2, HMOX1, HOXA5, HSPH1, ICAM1, IER2, IER5, IL32, IL6, ISG20, ITPKC, JMJD6, JUN, JUND,
KHDC4, KLF4, KLF6, KRT14, KRT15, LRIF1, MAFB, MARCKS, MAT2A, MCL1, MCTP1, MYBL1, MYC, NDRG1, NEFL, NET1, NFIL3, NFKB1, NFKBIA, NKX3-1, NR3C1, NR4A3, NRIP1, NUP62, NUP98,
PDGFA, PELO, PFKFB3, PHLDA1, PLAGL2, POGK, PPIF, PPP2R2A, PTHLH, PTX3, RBM12, RBM15, RELB, RGS2, RHOB, RLF, RND1, RNMT, RRAS2, RYBP, S100B, SCAF8, SDC4, SERPINB2, SERTAD2,
SGK1, SLC20A1, SLC25A37, SLC30A1, SLC31A2, SLC38A1, SLC5A3, SMAD3, SMAD7, SNX11, SOX4, SPP1, SPRY2, SUV39H1, TBP, TEX10, TGIF1, THBS1, TICAM1, TIPARP, TNFAIP3, TNFAIP6, TNPO1, TOB2, TRAF4,
TSC22D2, TSC22D3, TUBB2A, TXLNA, UAP1, UPP1, VEGFA, WAC, WDR43, WEE1, YKT6, ZFAND5, ZFP36, ZFP36L2
